Silodosin_NCI-H2030
Homo sapiens, Harmonizome dataset Tahoe Therapeutics Tahoe 100M Perturbation Atlas

Silodosin perturbation in NCI-H2030 cell line (Tahoe Therapeutics)

Set type: drug perturbation
Association: gene-drug perturbation associations by differential expression of gene following drug perturbation
Measurement: gene expression by RNA-seq

Increased expression (100):
HSP90AB1, PM20D1, POTEF, FGB, TPM3, HSP90AA1, PDIA6, PPP3CA, SFPQ, VMP1, PCBP2, EDIL3, APLP2, KTN1, UBC, NUP58, MYH9, CTNNA1, GRAMD1B, DNAJC5, HDGF, FTH1, STAT3, EIF4B, ENO1,
CCNL1, HNRNPA1, YTHDC1, HYOU1, ITGB1, DIAPH1, TRIP11, SLC2A3, PNN, SUPT16H, BCLAF1, SRRM2, ZBTB20, TCP1, ITPRID2, MSN, BNIP3L, HNRNPR, AXL, RPL3, PPFIBP1, EXOC5, PPP1R15A, PTEN, SYNE2,
SP3, NPM1, SSRP1, DOCK5, HNRNPH3, AATF, MAP3K20, TMF1, GOLPH3, GMFB, EIF4G1, YWHAG, GBE1, DSE, WAC, TJP1, DYNC1H1, RPS18, EIF5AL1, UIMC1, BIRC6, COX16, ATAD2B, PRKDC, EPN2,
RCOR1, RBM25, NAV3, YWHAQ, RAD23B, SCAF4, DST, SERBP1, CTSL, KIF1B, ANP32E, MYL6, HNRNPDL, TSR1, CCT5, ETS1, ARRDC3, SMOC1, SET, EIF4G2, PTBP2, HSPD1, SYNCRIP, SNX14, YAP1

Decreased expression (100):
MT2A, GAPDH, VIM, FTL, TMSB10, HSPA5, IGF2, ACTG1, TFPI2, PDE4D, TM4SF1, TPT1, EIF1, IER3, RPL23, CAVIN1, RPS21, RBM39, RPL19, RPLP1, ERO1A, RPL35A, BASP1, ZFAND3, HSP90B1,
SIPA1L1, NEDD4L, PITPNC1, RPS19, FUS, PARD3, SERF2, RPL7, SLC38A1, RAD21, EIF3H, COXFA4L3, MTHFD1L, PTMA, RPL34, RPS5, AP2B1, RPL8, FNDC3B, TXNRD1, HNRNPH1, RPL26, MYL12B, YWHAZ, GNB1,
RPS24, SRGAP1, PTK2, RPL36, GNAS, RERE, S100A6, HDAC9, RPS8, ZNF292, MKLN1, RPS23, RPL38, THSD4, S100A10, RPL30, FBXO11, PHF20, CYP1B1, SRGN, ROBO2, OLA1, RPL11, RPLP0, RPL32,
RPS16, RPS29, LMNA, RPL12, LGALS1, ILF2, CYTH1, NFAT5, HNRNPA2B1, ARIH1, RPL4, YBX3, HLA-B, YWHAE, RPL5, CFDP1, ASAP1, MARCHF6, ZC3HAV1, NOP58, DENND4A, OSMR, KHDC4, ELL2, RPL9
